FGF22
Homo sapiens, CM4AI KOLF21J CRISPRi Gene Perturbation Atlas, Harmonizome

Up-regulated genes (259):
ABL2 ABR ADAMTSL5 ADAT3 ADRB3 AKAP14 AKR1B10 AKR1C2 AKR7A3 ALX1 ANGPTL6 ANKRD12 ANKRD33B ANO3 ARHGDIG ARL6IP6 ASCL3 ATG7 ATP13A4 BMP5 BTBD16 BTN1A1 C22orf42 C2CD4A C4orf50
C8orf74 CASP14 CATSPERT CBX8 CCDC116 CCDC177 CCDC87 CCNB3 CD52 CDS2 CEP295NL CFAP65 CFP CHRM4 CIBAR2 CIMIP4 CLEC17A CLTCL1 CMTR2 CNTN5 COX7B2 CPB2 CPO CROCC2 CRYAA
CRYBA4 CSAG3 CST1 CYP2C19 CYP2C8 CYP4A11 DACH1 DAND5 DENND2A DNAH10 DNASE1L2 DND1 DOK2 DUSP13B DUXA EFCAB12 EFL1 ENPP3 EQTN ERAP1 ERAS ERICH6B ETV7 FAAP24 FAM240A
FAM90A26 FBXW11 FIGNL2 FLI1 FPR2 FSHR GABRD GALNT15 GATA4 GFRAL GJA4 GML GNAT3 GNG13 GNG5B GOLGA6L4 GOLGA6L7 GOLGA8M GPAT2 GPR149 GPR33 GRIN2D GUCY2F HCST HEATR9
HERPUD2 HSD17B13 HTR3D IGLL1 IL6 INSIG2 ITFG2 ITGAM KCNA7 KCNE2 KCNJ13 KCNJ2 KCNK15 KCNS1 KCNV1 KIF24 KLRK1 LDHAL6B LENG1 LEP LHX6 LPA LRRC72 LRRK2 LTB4R2
LYNX1 MARCOL MESP1 MFSD6L MIER2 MIXL1 MLN MOB4 MROH1 MS4A15 MTMR7 MTTP MYCT1 MYH6 NAA11 NCAM2 NOD1 NOS1AP NOTUM NR2C1 NRBP1 NTN5 NUTM2D OAZ3 OR2A25
OR52E6 OR56A3 OR5P3 ORC4 OSBPL11 P2RX2 PAM16 PAX6 PCARE PCDHAC2 PCDHB9 PET117 PFN4 PGBDF PHOSPHO1 PIGZ PIK3IP1 PLCG2 PNPLA1 POLR2K POU4F1 PRB4 PRDM1 PRDM13 PROK1
PRSS33 PRTN3 PSTPIP1 RAD21L1 RAG1 RAPGEF4 RBM38 RGS11 RMND1 RNASE6 RPL19 RPL26L1 S100B SACK1H SANBR SBF1 SENP1 SERPINB8 SHC4 SHOX SIX2 SLC12A1 SLC22A7 SLC22A9 SLC25A41
SLC30A2 SLC35F3 SLC37A2 SLC38A8 SLC5A9 SLC6A12 SLC6A15 SLC7A8 SLC9D1 SMARCA5 SMDT1 SMIM43 SMIM47 SMPDL3A SNTN SOSTDC1 SOWAHA SPACA3 SPI1 SRFBP1 ST6GALNAC1 TAF7L TAX1BP1 TCAF2 TCP11
TDRD10 TENT5D TEX53 TGM7 TIGIT TKFC TMDD1 TMEM132D TMEM184A TMOD1 TMPRSS11A TMTC3 TOMM20L TP53INP1 TPBGL TRPM2 TSPAN1 TSPAN16 TSPEAR TTC22 TUBA1A TYR UBL3 UQCC5 VAX2
VSIG10L2 WDR87 ZCCHC2 ZFAND1 ZNF345 ZNF366 ZNF474 ZNF501 ZNF99
